# Alkbh1 Embryonic stem cells Knockout GSE71943

Organism: Mus musculus
Source: Enrichr library RNA-Seq Disease Gene and Drug Signatures from GEO
Set type: genes differentially expressed between conditions of a GEO RNA-seq study
Resource: http://www.ncbi.nlm.nih.gov/geo/

Up-regulated or higher (497):
Washc4 A2m Aars1 Abcc5 Abce1 AC149090 Acaca Acly Aco2 Acp6 Actn4 Actr2 Add1 Aebp2 Afdn Aff4 Agfg1 Agrn Ahctf1 Ak4 Akap1 Akap11 Akap12 Aldoa Alg13
Alkbh5 Alpl Anapc1 Anapc5 Ankfy1 Ankhd1 Ankrd11 Ankrd17 Anln Anxa2 Ap1g1 Ap2b1 Aplp2 Appbp2 Aqp3 Aqr Arfgef1 Arl6ip1 Asah1 Asns Aspm Ass1 Atad2 Atp11a Atp11b
Atp13a3 Atp1a1 Atp2a2 Atp5f1a Atp5f1b Atp6v1a Atr Atrx Atxn2l AU018091 Azin1 Baz1b Baz2a Birc6 Blm Bnip3 Bptf Brca1 Brca2 Brwd1 Bsg Bub1 Bub1b CAAA01093181 Cad
Calcoco2 Calr Calu Canx Caprin1 Cbx5 Ccnb1 Ccng1 Ccnt2 Ccp110 Cdc27 Cdc5l Cdh1 Cdk12 Cdyl2 Celf1 Cenpe Cenpf Cep192 Chd4 Chd8 Ckap5 Clcn3 Cltc Cluh
Cmah Cnn3 Cnot1 Copa Cripto Cs Cse1l Csnk1a1 Csnk2a1 Ctc1 Ctnna1 Ctnnb1 Ctnnd1 Cyb5r1 Nopchap1 Ilrun Dag1 Dcaf7 Ddb1 Ddx17 Ddx5 Dhx9 Dido1 Dlc1 Dnajc13
Dnmt1 Dock6 Dst Dync1h1 Dynlt1b Ect2 Eef1a1 Eef2 Eftud2 Eif3a Eif3c Eif4a-ps4 Eif4a2 Eif4b Eif4g1 Elovl6 Enah Eno1 Eno1b Ep300 Ep400 Eprs1 Ero1a Esco2 Espl1
Esrrb Etl4 Etnk1 Etv5 Ewsr1 Exoc4 Fanci Fasn Fat1 Fgf4 Flna Flnb Fn1 Fubp3 Fxr2 G3bp2 Gab1 Gabarapl2 Ganab Gapdh Gemin5 Gga2 Ghitm Gigyf2 Gldc
Glg1 Gm10052 Gm10123 Atp6-ps Gm13394 Gm15459 Gm21092 Gm28661 Gm42927 Gm4617 Gnb1 Gnl3l Golgb1 Gon4l Got2 Gpx4 Gtf3c1 Hcfc1 Hdac1 Hdlbp Heatr1 Helz Herc1 Herc2 Hjurp
Hk2 Hmgcr Hmmr Hnrnpa3 Hnrnpul2 Hook1 Hsp90aa1 Hsp90ab1 Hsp90b1 Hspa5 Huwe1 Iars1 Idh1 Igf2bp1 Igf2r Inpp5d Ints3 Ipo5 Ipo7 Ipo9 Iqgap1 Ireb2 Itpr1 Itpr3 Ivns1abp
Jarid2 Jmjd1c Kat6b Kat7 Kdm3a Kdm3b Kdm5b Kif11 Kif23 Kif5b Kit Klf9 Kmt2c Kntc1 Kpna6 Kpnb1 Lamc1 Lamp1 Larp1 Lars2 Lasp1 Ldha Lig3 Luzp1 Macf1
Map4k4 Mapk1 Mbtps1 Mcl1 Mcm3ap Mcm4 Mdc1 Mdm2 Mdm4 Mdn1 Mfge8 Mga Mink1 Mki67 Mkrn1 Mlec Mllt6 Morc3 Mprip Mreg Msh2 Msh6 mt-Co1 mt-Nd2 mt-Nd4l
mt-Nd5 Mtf2 Mthfd1 Mybbp1a Mybl2 Myh10 Myh9 Myo1b N4bp1 Nanog Nbr1 Ncapd2 Nckap1 Ncoa3 Ncoa4 Ncor1 Nedd4 Nf2 Nfatc2ip Nfe2l1 Nid1 Nid2 Nisch Nktr Noct
Nomo1 Npepps Nsd1 Nsf Nudt4 Nufip2 Nup153 Nup188 Nup205 Nup98 Nxf1 Odf2 Oga Ogdh Ogt Otud4 P4hb Pabpc1 Paip2b Papola Parp1 Pcbp2 Pcm1 Pdia6 Pdk1
Pdpk1 Pds5a Pecam1 Peg10 Pfas Pfkl Pfkp Pgam1 Pgk1 Pgm2 Phf3 Gpi1 Pkm Plcb3 Plekha2 Plod2 Pmaip1 Pole Polr2a Ppp1r15b Ppp6r3 Prc1 Prkci Prpf8 Prrc2a
Prrc2b Prrc2c Psap Psat1 Psmd2 Psme4 Ptprf Pum1 Rab1a Rad21 Ranbp2 Rbbp5 Rbpj Rfc1 Rfwd3 Rif1 Rlf Rnf213 Rnf4 Rpl5 Rplp0 Rps2-ps10 Rtn4 Sbno1 Scd2
Scpep1 Sec31a Serinc3 Setd2 Setd5 Setx Sf1 Sf3b1 Sf3b3 Sgo2a Sgpl1 Sin3a Skp1 Slc12a7 Slc16a3 Slc25a36 Slc2a1 Slc2a3 Slc38a4 Slc38a6 Slc39a10 Slc6a6 Slc7a5 Slk Smarca5
Smarcc1 Smc2 Smc3 Smc4 Smg1 Smg7 Snrnp200 Son Sp1 Spag5 Spag9 Sparc Sptan1 Sptbn1 Srcap Srgap2 Srrm1 Srrm2 Srsf5 Stk25 Stk38 Sun1 Supt16 Supt5 Supt6
Suz12 Taf1 Taok1 Tcf20 Tcf25 Tead1 Tet1 Tet2 Tfcp2l1 Tfrc Thrap3 Ticrr Tjp1 Tmem131 Tmem245 Tmem72 Tmsb10 Tnks Tnks2 Tnpo1 Tnpo2 Top2a Topbp1 Tor1aip2 Tpi1
Tpp2 Tpr Trim25 Trip12 Trp53inp1 Trrap Tuba1c Txnrd1 Uba1 Ubap2 Ubap2l Ubb Ubc Ube2o Ubr3 Ubr4 Ubr5 Uggt1 Uhrf1 Ulk1 Upp1 Urb2 Usp10 Usp22 Usp32
Usp34 Usp37 Usp48 Usp7 Usp9x Vdac1 Vps35 Wapl Wasf2 Wdr5 Wnk1 Wsb1 Xpo1 Xrn2 Ywhae Ywhag Zc3h11a Zc3hav1 Zfp518b Zfp57 Zfp106 Zfp568

Down-regulated or lower (498):
Eif3e, Ybx1, Srsf2, Fbl, Set, Rpl3, Psmc1, Eif4g2, Tdh, Ppp2ca, Cacybp, Sf3a3, Lin28a, Bex1, Cops5, Pcbp1, Rpl13a, Nedd8, Hspa9, Bccip, Zfp985, Rpl31, Spp1, Psma4, Rpl22l1,
Ptges3, Rex2, Rexo2, Morc1, Exosc7, Zfp979, Rps25-ps1, Psma1, Parl, Pycr2, Tpt1, Sumo3, Tcp1, Ddx39a, Gm9843, Rsl1d1, Psma3, Eed, G3bp1, Smu1, Sarnp, Rpl18, Ash2l, Pcna, Pak1ip1, Psmd7,
Syncrip, Psma7, Cnbp, Taf1d, Rps26, Gm7536, Dnttip2, Hnrnpu, Gspt1, Zfp981, Ahsa1, Rps25, Gm5641, Npm3, Snf8, Srsf7, Eef1d, Cfl1, Pomp, Pou5f1, Psmb1, Rps27a-ps3, Pdcd5, Mrpl11, Wdr43,
Tuba4a, Rpl7, Dnaja1, Psmb5, Rps16, Dpy30, Hnrnpa0, Denr, Hmga1, Rpl6, Nifk, Sall4, Cox7c, Gm7666, Rfc4, Fkbp1a, Atp5po, Rpl30-ps10, Rps19, Fcf1, Tomm20, Naca, Dnaja2, Ppa1, Tsn,
Adarb2, Smarce1, Nob1, Eif6, Sub1, Rpsa, Eif3m, Snrpb2, Sox2, Bud31, Ppia, Rpl21, Nudt21, Rpf2, Uqcrh, Pbdc1, Rpl27a, Utf1, Atp5mg, Rps11, Rpl37a, Pno1, Fbxo22, Wdr75, Timm23,
Pa2g4, Rps4x, Rps8, Hnrnpc, Ppp4c, Tsr1, Gm15427, Hat1, Rpl11, mt-Co3, Srsf3, Rpl4, Rps9, Brix1, Nsun2, Fkbp4, Klhdc4, Eif1, Eif3h, Eif3g, Nop56, Mrpl12, Rps20, Prdx1, Cbx3,
Ranbp1, Nme1, Uba52, Ppid, Rpl38, Rack1, Gdi2, Wdr74, Ak6, Srsf1, Snu13, Rpl14-ps1, Lsm6, Vim, Srm, Mrpl42, Rpl23, Gpx1, Hmgb1, Tomm22, Emg1, Hspd1, Dkc1, Psmb4, Ldhb,
Bex4, Rpl28-ps1, Banf1, Glrx3, Lztr1, Nmd3, Trim28, Rps7-ps3, mt-Co2, Rpl19, Rpl30, Eif5b, Cdc37, Txnl1, Adh5, Cct7, Sec61g, Maz, Rps5, Psmd12, Impdh2-ps, Rpl13, Rbbp7, Sdhd, Rpl36a-ps2, Rpl36a,
Psmb3, Hnrnpa2b1, Chchd2, Rpl27, Metap2, Ebna1bp2, Ybx3, Atp5mc1, Mycn, Tra2b, Cct2, Rps3a3, Morf4l1, Chpt1, Hmox1, Stoml2, Rbm3, U2af1, mt-Nd3, Atp5pb, Rps13, Mrpl20, Rps14, Npm1, Gar1,
Ifrd1, Bex3, mt-Atp6, Eif3k, Clta, Gm12918, Hspa8, Cdk2ap1, Wdr77, Dnajb14, Rps15a, Rps15a-ps5, Cox7a2, Epop, Alyref, Bcas2, Fth1, Hspa4, Phb2, H3f3a, Tuba1b, Psmc6, Rps3, Sfpq, Nudcd2, Nop16,
C1qbp, Dtymk, Prmt1, Gm28438, Gm14586, Cct3, Rps27l, Ssbp1, Snrpd3, Stmn2, Apex1, Cct8, Rpl32, Snrpe, Vapa, Rps24, Rpl24, Unc13d, Psmd14, Rpl35rt, Tmsb4x, Strap, Oaz1, Nip7, Hmga1b,
Eif3f, U2af2, Sumo1, Phf5a, Ruvbl1, Ppan, Lmnb1, Nolc1, Plekha3, Mrfap1, Rpl7a, Rps3a1, Cct4, Wdr12, Gm9794, Gnl3, Cfdp1, Bzw2, Polr2h, Atp5mc3, Tceal8, Noc2l, Lefty2, Nop58, Hmgn1,
Psma2, Polr1c, Rpl14, Cwc15, Gpatch4, Serbp1, Trh, Gm15500, Rplp1, Gm10273, Rpl22, Vamp3, Dctpp1, Ran, Shmt1, Gm8355, Hmgn2, Trap1a, Txndc17, Dppa5a, Rtraf, Rpl39-ps1, Rps23-ps1, Rps4l, Timm17a,
Rps6, Lsm3, Gm13461, Eif3j2, H2az1, Psmb7, Hnrnpa1, Psmc3, Zmat2, Nucleolin, Gm10163, Snrpd1, Rpl10a, Rpl10a-ps1, Mrpl18, Gcsh, Nutf2-ps1, Atp5mf, Gm14681, Dcun1d5, Rpl41, Tipin, Rars1, Rps18-ps5, Rsl24d1, Rhox5,
Vdac2, Mageb16, Rps15, Rps27a, Ftsj3, Hdgf, Rps12-ps3, Pum3, Aimp1, Myl6, Pfn1, Prdx2, Ube2d3, Ssr2, Fbxo15, Rpl18a, Gtpbp4, Rps17, Rps3a2, Rps12-ps4, Odc1, Rpl23a-ps3, Rpl23a, Pnp, Etf1, Gm21596,
Gm15772, Eif1ax, Ccne1, Actg1, Rpsa-ps10, Eif4a1, Fnta, Magoh, Mrpl15, Nudc, Psma6, Utp4, Prkn, Rpl39l, Phb1, Rpl34, Cdv3, Cdk4, Hspe1, Dnajc2, GM11518, Anp32e, Uchl5, Churc1, Dut,
Rpl29, Ppib, Umps, Hnrnpab, Sms, Thoc1, Psmb6, Rpl26, Dnajc7, Gm15542, Lefty1, Nhp2, Sugt1, Cbx1, Rpl37, Slc7a3, Srp19, Pcna-ps2, Utp18, Nap1l1, Gsta4, Aasdhppt, Dnmt3a, Actb, Nme2,
Rps21, Psmd6, Nsa2, Rpl36al, Mt2, Rpl15, Erhrt-ps, Cct5, Atf4, Klhl13, Anp32b, Rps27, Lyar, Sfr1, Aatf, Rbmxl1, Stmn1, Ssb, Pes1, Mrto4, Eef1b2, Hmgb2, Mrps18b, Polr1d, Ube2k,
Hnrnpd, Gm10288, Snrpg, Sumo2, Rpl35a, Selenoh, Psma5, Psmc5, Rrp15, Ptma, Rpl9, Btf3, Hint1, Eif5a, Larp7, Psmc4, Rpl8, Apela, Emb, Eif2s1, Ostc, Rpl10, Ddx18, Psmd4, Gm29216,
Clns1a, Zcchc10, Rps23, Gm13237, L1td1, Tma16, Gm10182, Cks1b, Gm10275, Ssrp1, Rpgrip1, Cox6c, Tma7, Akr1b1, Rbm8a, Polr2m, Snrpb, Eif4ebp1

Study: GSE71943
